Organism: Homo sapiens
Source: Enrichr library RNAseq Automatic GEO Signatures Human
Set type: genes differentially expressed between conditions of a GEO RNA-seq study

Up-regulated or higher (250):
KRT16P6, BBS7, CLIP2, PDE5A, ESYT2, GPSM1, CDH13, TUSC3, CTSV, CCNG1, SC5D, SPTLC3, LETMD1, ZNF675, MMP10, MFAP5, SHANK2, NSDHL, SNRK, PGLYRP4, CH507-42P11.8, TRIB2, CCNL1, NUP205, LPIN1,
RAPGEF4, SOX9, CD99P1, AC013461.1, GPSM2, PER2, HYCC2, MATN2, C3, MT2A, RIT1, LUC7L3, IL1B, MICU1, QSOX1, SAMD4A, CTNNBIP1, TNFSF9, KCNK1, POSTN, ZC3H11A, BCAR3, BDH1, FRY, GSTM3,
LAMC2, ADGRF2P, IRAG1, FAM13A, CHI3L1, SKIL, AMPD3, PIGL, CAB39L, WWC2, HSPA2, SNCG, KLF7, PLA2R1, PADI1, CMTM7, EBP, A2ML1, DHCR7, SERPINB2, DIPK1A, ETS1, HTRA1, SRPK1, AKR1C3,
INSIG2, ASAP2, DNAJB5, KLK8, LY6K, CD68, SLC12A6, DST, LGALSL, ERCC6, SYNPO2L, PIEZO1, FAM162A, TM4SF1, LARGE2, ZNF83, SCNN1B, TMEM40, GNE, S100A6, SOCS6, IL18, GPX3, WDR19, ARHGEF4,
ELOVL1, CCDC14, TMBIM1, IER3, PHTF2, POLD4, SLC6A11, FAM89A, CLU, HDAC3, HERC4, ADK, UBE2J1, IGFBP7, ARRDC1, HOOK1, ARG2, INHBA, ADGRA3, HEG1, GSDMB, HACD2, CCDC9B, NAA25, MTMR4,
BTAF1, CCDC50, FMNL2, TIPARP, FRYL, COL12A1, WSB1, ABI3BP, CYBRD1, MBOAT2, TNFRSF12A, NT5E, ANKRD36, SEPTIN10, FDFT1, PRSS8, INSIG1, ECM1, ARGLU1, TPM4, AKR1C2, MSMO1, AKR1C1, OGA, TXNDC17,
CAMK2N1, ACSL4, IGFL3, DUSP6, SLC5A3, PIM1, CRYBG2, PIP5K1A, ACVR1C, ERRFI1, FHL1, IQCB1, ADGRF4, C8orf58, PIGA, DAAM1, EFL1, SNX25, RBM5, ACOT9, RBBP6, CYB5R2, SEC14L1, FILIP1L, FOSB,
LINC02210, PLK2, JHY, MOB3B, ZNF254, OCIAD2, ZFYVE19, IVNS1ABP, PELI1, SLC4A7, C19orf33, STPG1, ANKRD36C, EPS15, PLCB4, FNBP1, ITGA2, FANK1, PAG1, KLK5, CDK2, C6orf132, IVL, FADS6, C1QTNF6,
KRT18, LAMB3, PNLIPRP3, CDK14, ERCC1, ADH7, LDLR, GALNT14, CYRIA, KRT79, RAC2, PLOD2, RAB27B, FGFBP1, UHRF2, TTYH1, ARL5B, CCN1, ERO1A, CLTB, HILPDA, RTTN, FST, ADIRF, PNISR,
TIMP3, CRY1, NKPD1, CCBE1, ARHGAP29, CYP51A1, RIMKLB, KCTD11, TRIP10, SPTSSA, KCNJ15, PMEPA1, MEIS1, ADTRP, FAXDC2, TGFBI, SLC6A15, LIPG, ACAT2, FDPS, LYST, ITGA6, PTK2, ENC1, ATP2C2

Down-regulated or lower (250):
BCL6, MPP7, ACSL5, TREML2, PRKX, PPARGC1B, FAAH2, KNOP1, BCL2L15, NANOS1, TRIM69, EDAR, ACP2, CDH26, IDH1, SECTM1, NINJ1, SLC60A1, FAM217B, TMEM176A, SLAMF7, EMP2, SLC35C1, BACE2, CANT1,
PKD2, SLC45A4, CPT2, CDIP1, TMPRSS11A, NAGPA, IL20RA, PGBD5, FGF19, NTRK2, SPMIP4, SNHG28, NFE2, TMPRSS4, XAF1, HS3ST1, SEPHS2, KLF2, SERPINB3, THAP12, TMEM37, TXN, CHST1, FZD10, MB,
HRH1, SMPD2, NELL2, HERC6, TMEM176B, PRH1, CTSL, IFI44, CISH, FDCSP, GGH, MFHAS1, SLC35F6, HMGN3, SOX2, KCTD12, CAMP, STAT1, LURAP1L, TBC1D14, B3GNT6, TMEM62, PARP14, IFI16, ARSF,
FOXRED2, SLC26A2, SERPINB4, TNFAIP6, NRP1, ABI1, MUC7, CASP5, IFIT3, PDCD1LG2, ANO1, SHISA9, FETUB, UBLCP1, CPM, NCF1, ABHD4, TP53RK, SLC28A3, SOX21, KMO, GPX4, ASPG, XPR1, SORBS2,
SFXN5, ERLIN2, CXCL17, SLC46A3, EID1, COMMD4, TNC, TRANK1, EHD3, SLFN5, ADAR, IFIT1, COQ9, EML5, VWF, PPP1R3D, SMAD1, NLRC5, TSPAN3, GPC6, PALM2AKAP2, ZC3H12A, KIRREL1, LBH, CSNK1G1,
CALCRL, DNM3, MX2, EXOC3, RARA, PMP22, PLEKHA7, GRIP1, FAM3D, SLC2A10, VWA5A, MYRFL, ATP13A5, ADAM28, BEND6, CASP7, SLC24A3, HSPA6, ATP6V0D2, MAGI1, ASB1, EDNRA, LRRC31, PTCHD4, ACCS,
ASAP3, MAP3K14, OAS2, GFUS, ZNF589, CCL26, DPP4, IFI30, BTBD3, IFIT2, PCDHB8, RAB10, LRP12, CAMK1D, NMI, HHLA2, DPYD, RWDD1, ETV6, RAB31, RASGRP1, HERC5, AQP3, TMPRSS2, MX1,
SHROOM2, FBF1, TOX2, P2RY6, GALNT4, TP53, ANOS1, ITGA1, ARHGAP23, OSBPL10, SYT17, COPZ2, TMEM71, PLAT, GAREM2, SERPINB13, CMIP, KLHDC8A, DENND4A, KCND3, ZNF827, SAMHD1, HIF1AN, FMC1-LUC7L2, CHI3L2,
LAMP3, ST8SIA6, P2RY1, SHFL, FCGBP, IRX3, HGH1, PIK3R3, CALHM5, DIO2, TG, STAT3, DTX3L, IFIH1, NTRK1, VPS35L, RIPK4, PGAP3, TGM3, JADE1, IFNGR1, ORAI1, SEMA6D, LRRC8D, ST6GAL1,
ZNFX1, SEC61A1, LRRC32, DUOX1, CD14, CAPN14, LRRC8B, SIDT1, CAT, APOL6, ERP27, TRNP1, CD177, RNF13, MSRB1, C1QTNF1, LDLRAD3, NFIA, PDZK1IP1, TP63, RUNX2, NFE2L1, THBS2, ETV7, RP11-831H9.11

Gene set: Vitro Model Studying Esophageal GSE65335 1
Study: GSE65335
